# skimmianine-6242

Organism: Homo sapiens
Source: Harmonizome dataset CMAP Signatures of Differentially Expressed Genes for Small Molecules
Set type: small molecule perturbation
Association: gene-small molecule associations by differential expression of gene following small molecule perturbation
Measurement: gene expression by microarray

Increased expression (100):
- RUFY3 (RUN and FYVE domain containing 3)
- PCDHA5 (protocadherin alpha 5)
- KMT5A (lysine methyltransferase 5A)
- EXTL3 (exostosin like glycosyltransferase 3)
- IFIT1 (interferon induced protein with tetratricopeptide repeats 1)
- WIPF1 (WAS/WASL interacting protein family member 1)
- COL14A1 (collagen type XIV alpha 1 chain)
- SP110 (SP110 nuclear body protein)
- SP1 (Sp1 transcription factor)
- GOSR2 (golgi SNAP receptor complex member 2)
- NPFFR1 (neuropeptide FF receptor 1)
- KIAA0040 (KIAA0040)
- GAS7 (growth arrest specific 7)
- MASP2 (MBL associated serine protease 2)
- RNF122 (ring finger protein 122)
- IFI6 (interferon alpha inducible protein 6)
- INCENP (inner centromere protein)
- MARK4 (microtubule affinity regulating kinase 4)
- ALS2CL (ALS2 C-terminal like)
- GJA4 (gap junction protein alpha 4)
- IFT54 (intraflagellar transport 54)
- FOSL2 (FOS like 2, AP-1 transcription factor subunit)
- CHKB (choline kinase beta)
- IL2RG (interleukin 2 receptor subunit gamma)
- IFI27 (interferon alpha inducible protein 27)
- SLC17A7 (solute carrier family 17 member 7)
- KIAA0485
- ASPH (aspartate beta-hydroxylase)
- ARIH2 (ariadne RBR E3 ubiquitin protein ligase 2)
- SCAMP1 (secretory carrier membrane protein 1)
- PIP5K1C (phosphatidylinositol-4-phosphate 5-kinase type 1 gamma)
- HSF1 (heat shock transcription factor 1)
- ASTN2 (astrotactin 2)
- HLA-B (major histocompatibility complex, class I, B)
- IFNA14 (interferon alpha 14)
- NADK (NAD kinase)
- SIRPA (signal regulatory protein alpha)
- PPT2 (palmitoyl-protein thioesterase 2)
- IRF4 (interferon regulatory factor 4)
- ZBTB48 (zinc finger and BTB domain containing 48)
- ISG15 (ISG15 ubiquitin like modifier)
- BMP4 (bone morphogenetic protein 4)
- AP5Z1 (adaptor related protein complex 5 subunit zeta 1)
- LPCAT3 (lysophosphatidylcholine acyltransferase 3)
- MBD3 (methyl-CpG binding domain protein 3)
- NAGLU (N-acetyl-alpha-glucosaminidase)
- COL6A1 (collagen type VI alpha 1 chain)
- CUL4B (cullin 4B)
- IRS2 (insulin receptor substrate 2)
- NF2 (NF2, moesin-ezrin-radixin like (MERLIN) tumor suppressor)
- IRF9 (interferon regulatory factor 9)
- STRN (striatin)
- KCND3 (potassium voltage-gated channel subfamily D member 3)
- OAS1 (2'-5'-oligoadenylate synthetase 1)
- EMP1 (epithelial membrane protein 1)
- CRABP1 (cellular retinoic acid binding protein 1)
- ZMYND8 (zinc finger MYND-type containing 8)
- SPACA9 (sperm acrosome associated 9)
- UBOX5 (U-box domain containing 5)
- MAN1A1 (mannosidase alpha class 1A member 1)
- OASL (2'-5'-oligoadenylate synthetase like)
- MTCP1 (mature T cell proliferation 1)
- INPP4A (inositol polyphosphate-4-phosphatase type I A)
- CCL23 (C-C motif chemokine ligand 23)
- PRDM2 (PR/SET domain 2)
- ITGB4 (integrin subunit beta 4)
- TAB1 (TGF-beta activated kinase 1 (MAP3K7) binding protein 1)
- PHOX2B (paired like homeobox 2B)
- IFITM1 (interferon induced transmembrane protein 1)
- RIGI (RNA sensor RIG-I)
- OAS2 (2'-5'-oligoadenylate synthetase 2)
- SLC12A4 (solute carrier family 12 member 4)
- KIF13B (kinesin family member 13B)
- CAPN9 (calpain 9)
- WDR1 (WD repeat domain 1)
- BTRC (beta-transducin repeat containing E3 ubiquitin protein ligase)
- CEACAM7 (CEA cell adhesion molecule 7)
- KLF11 (KLF transcription factor 11)
- PRKCA (protein kinase C alpha)
- NTRK2 (neurotrophic receptor tyrosine kinase 2)
- BAZ1B (bromodomain adjacent to zinc finger domain 1B)
- OAS3 (2'-5'-oligoadenylate synthetase 3)
- ELOVL5 (ELOVL fatty acid elongase 5)
- SNAPC5 (small nuclear RNA activating complex polypeptide 5)
- INPP5B (inositol polyphosphate-5-phosphatase B)
- GABRR2 (gamma-aminobutyric acid type A receptor subunit rho2)
- MAPK8IP3 (mitogen-activated protein kinase 8 interacting protein 3)
- FAM204A (family with sequence similarity 204 member A)
- PDE4DIP (phosphodiesterase 4D interacting protein)
- IFT140 (intraflagellar transport 140)
- S100A2 (S100 calcium binding protein A2)
- SRC (SRC proto-oncogene, non-receptor tyrosine kinase)
- DAGLA (diacylglycerol lipase alpha)
- RBP4 (retinol binding protein 4)
- RCE1 (Ras converting CAAX endopeptidase 1)
- QKI (QKI, KH domain containing RNA binding)
- RBFOX1 (RNA binding fox-1 homolog 1)
- CDK9 (cyclin dependent kinase 9)
- RAB6B (RAB6B, member RAS oncogene family)
- OPRPN (opiorphin prepropeptide)

Decreased expression (96):
ABCC4, ABHD14A, AEN, ANKS1A, ASPHD1, ATAD5, AXIN1, BAX, C1D, C1orf56, C6orf47, CCDC25, CERK, CFD, CLCN5, CLDN15, CPAP, CROT, CRY1, DDX31, DDX54, DDX6, DECR2, DHDDS, DSE,
E2F8, EFHD2, F3, FBXL15, FBXO5, GLB1L2, GLI3, GNG4, GTF2H2B, H2BC4, HIRA, HPSE, INO80D, IPPK, KCNK15, KCNMB4, KIF23, LAMA3, LANCL2, LOC642236, LRRC20, MACO1, MAP4K3, MEIS1, MYL12A,
NAGPA, NEK11, NES, NPIPB15, OPA3, PCOLCE2, PDZRN3, PFAS, PLA2G10, PLPP2, PMM1, PYCR3, RBL1, RINT1, RPAP2, RPL13P5, RPL23AP7, SH2D4A, SLC20A2, SLC46A3, SMAD7, SNHG20, SNX16, SUV39H2, SYNGR3,
TCTA, THOP1, TMA16, TMEM165, TMEM51, TOP6BL, TPST1, TSPO, UBQLN4, URGCP, VEGFC, WDR18, ZBTB3, ZNF219, ZNF23, ZNF273, ZNF408, ZNF7, ZNF816, ZNHIT2, ZXDC
